# NDUFA13

Organism: Homo sapiens
Source: CM4AI KOLF21J CRISPRi Gene Perturbation Atlas, Harmonizome

Up-regulated genes (241):
ESYT2, VEGFD, CCR6, ITIH6, DLX3, C11orf87, ZNF586, NTRK2, H4C11, PTPRC, LAMB4, OR52E5, NUAK1, TCIM, CCNL2, SMPX, TWIST1, BSPH1, GPT, EPG5, SMIM22, GPX6, CYP2F1, APOBR, C7orf57,
CYP26A1, UCK1, OXGR1, CIMIP4, CX3CL1, TENT5D, CIMAP1B, LRRC71, LST1, MAP1LC3C, PLA2G2E, TYROBP, ALDH3B1, FNDC9, FAM220A, TRADD, TMEM40, GBP6, TRIM74, RASD1, NMBR, XAF1, REG1A, GTF2B, CFAP276,
MINDY4B, TUBA4B, KIAA1755, MAG, EPS15L1, GMCL2, TMEM132E, GLT6D1, SYNGR4, FNDC1, ZNF660-ZNF197, RLIG1, BPNT1, ZNF827, RPL10, CFAP299, ISM2, TEKT5, KCNAB1, CHST5, LTF, COMP, ARX, SLC4A1AP, KRTAP21-2,
GPR119, OSCP1, SI, HMX1, JUP, PRG4, ANKS4B, POLR1D, GNMT, ASB12, MS4A12, CYP1A1, RPA4, PTK6, SLC39A4, FABP9, SLC35G6, CIMAP2, ASCL5, ZNF12, ERVV-1, LOXL3, MNX1, SPAG6, LRRC61,
IL17RD, ALDH3A1, PDE7B, MBOAT7, BSND, CD6, AP5S1, SIX2, CSTF3, GARNL3, TBC1D10C, TRPV6, RNF224, GPR83, NPY1R, ACOX2, SLFN14, MYH13, COL17A1, OR52P1, MOGAT3, GHRH, KLF6, SAMD9, TNFSF10,
ESPNL, LRRC52, C6orf15, PAGE2, HTRA1, SLCO2B1, POLN, TEX35, DSPP, CLEC4D, IL2, ODAPH, HTR4, SCHIP1, ARGFX, HSD17B13, LRIG1, VAV1, NXPE1, LRRIQ3, BANF1, ST18, PPBP, MMUT, TNFSF8,
CTSW, OR51I2, PPP3CB, RTN4RL1, CITED1, APOA5, HDDC3, TRPM6, SLC67A2, PIAS1, DNAH12, SNTN, CABCOCO1, ARHGAP15, VTN, SERPINB2, MAS1, TAS2R13, GCM2, ARHGAP20, LYRM2, SIL1, POU3F2, SPINK6, SPHKAP,
RPL32, RHAG, FLT3LG, PRH2, ZNF335, IFITM10, SCN8A, FCAR, IL4, NIPAL4, VPS13C, PRR18, MAPDA, CDCP2, HBZ, LHFPL7, TEX9, BMP3, THPO, TNR, C7, HSPB1, ANKRD61, NACA2, BMP7,
SEPTIN12, RAPSN, WNT7B, CHIT1, TRAF4, MISP, RPIA, KCNH8, SPDYC, PPP1R8, GPR101, TFAP4, ROBO4, FAM178B, GSTA1, MCHR1, RNF17, SLC4A1, CSAG1, OR1R1, ERVW-1, MAGEB1, AGR2, PPA2, METTL13,
GSTT2, BIN3, KCNH5, CCDC38, HLA-G, ZMYND10, CCR8, AMER2, UTS2B, S100Z, H2BW2, DMRT1, KLKB1, PNLIPRP1, NT5DC2, RPS18
